Organism: Homo sapiens
Source: Enrichr library LINCS L1000 Chem Pert
Set type: genes differentially expressed after treatment with a drug or compound
Resource: https://clue.io/

Up-regulated or higher (59):
- ABR (ABR activator of RhoGEF and GTPase)
- ACP1 (acid phosphatase 1)
- ACTN2 (actinin alpha 2)
- ADRA1A (adrenoceptor alpha 1A)
- ASRGL1 (asparaginase and isoaspartyl peptidase 1)
- ATG4B (autophagy related 4B cysteine peptidase)
- ATP2B2 (ATPase plasma membrane Ca2+ transporting 2)
- AURKA (aurora kinase A)
- BATF (basic leucine zipper ATF-like transcription factor)
- BBLN (bublin coiled coil protein)
- BSPRY (B-box and SPRY domain containing)
- C1orf56 (chromosome 1 open reading frame 56)
- C5 (complement C5)
- CCDC144A (coiled-coil domain containing 144A)
- CENPC (centromere protein C)
- CFAP410 (cilia and flagella associated protein 410)
- CHAF1B (chromatin assembly factor 1 subunit B)
- CHST5 (carbohydrate sulfotransferase 5)
- CNTN1 (contactin 1)
- COPZ2 (coat protein complex I subunit zeta 2)
- CORO1A (coronin 1A)
- CSF1 (colony stimulating factor 1)
- CYP1A2 (cytochrome P450 family 1 subfamily A member 2)
- DICER1 (dicer 1, ribonuclease III)
- DSG2 (desmoglein 2)
- DVL1 (dishevelled segment polarity protein 1)
- ENSA (endosulfine alpha)
- EPAS1 (endothelial PAS domain protein 1)
- EPN2 (epsin 2)
- FRS3 (fibroblast growth factor receptor substrate 3)
- GDI2 (GDP dissociation inhibitor 2)
- GID8 (GID complex subunit 8 homolog)
- GLO1 (glyoxalase I)
- GLOD4 (glyoxalase domain containing 4)
- HERC6 (HECT and RLD domain containing E3 ubiquitin protein ligase family member 6)
- HSP90B1 (heat shock protein 90 beta family member 1)
- HSPH1 (heat shock protein family H (Hsp110) member 1)
- IAPP (islet amyloid polypeptide)
- IGHM (immunoglobulin heavy constant mu)
- IL16 (interleukin 16)
- ITSN1 (intersectin 1)
- JUN (Jun proto-oncogene, AP-1 transcription factor subunit)
- MAPKAPK5-AS1 (MAPKAPK5 antisense RNA 1)
- MELK (maternal embryonic leucine zipper kinase)
- MNAT1 (MNAT1 component of CDK activating kinase)
- NREP (neuronal regeneration related protein)
- NTRK2 (neurotrophic receptor tyrosine kinase 2)
- OSER1 (oxidative stress responsive serine rich 1)
- PHGDH (phosphoglycerate dehydrogenase)
- PLS1 (plastin 1)
- POLG2 (DNA polymerase gamma 2, accessory subunit)
- PRKAG2 (protein kinase AMP-activated non-catalytic subunit gamma 2)
- PTK2B (protein tyrosine kinase 2 beta)
- RITA1 (RBPJ interacting and tubulin associated 1)
- RPA2 (replication protein A2)
- STIMATE (STIM activating enhancer)
- TOPBP1 (DNA topoisomerase II binding protein 1)
- TPM1 (tropomyosin 1)
- ZNF586 (zinc finger protein 586)

Down-regulated or lower (15):
- ADAMTS7 (ADAM metallopeptidase with thrombospondin type 1 motif 7)
- APPBP2 (amyloid beta precursor protein binding protein 2)
- BABAM2 (BRISC and BRCA1 A complex member 2)
- CALU (calumenin)
- CDC25B (cell division cycle 25B)
- COX7C (cytochrome c oxidase subunit 7C)
- CTNNAL1 (catenin alpha like 1)
- ERG28 (ergosterol biosynthesis 28 homolog)
- FXYD5 (FXYD domain containing ion transport regulator 5)
- GP2 (glycoprotein 2)
- HCN2 (hyperpolarization activated cyclic nucleotide gated potassium and sodium channel 2)
- HIP1R (huntingtin interacting protein 1 related)
- LDAH (lipid droplet associated hydrolase)
- PTPN21 (protein tyrosine phosphatase non-receptor type 21)
- RAC2 (Rac family small GTPase 2)

Gene set: CPC006 A375 6H-geldanamycin-10.0
